Organism: Homo sapiens
Source: CM4AI KOLF21J CRISPRi Gene Perturbation Atlas, Harmonizome

Up-regulated genes (198):
ACSM4, ADGB, AGTR1, ALG1, AMIGO1, ANKRD61, ARFGEF3, ASCL5, ATP2B3, BACH2, BEST2, BMP3, BPIFB3, C16orf54, C1QL4, C6orf163, C7, CACNA1D, CATIP, CCDC159, CCDC170, CCDC74A, CCDC9, CCDC9B, CD28,
CD300LD, CDC42BPG, CDK17, CES3, CFHR1, CHAC2, CLCNKB, CLEC4C, CLGN, CMTM5, CNBP, CNPY2, CNTF, CPHXL2, CPTP, CTRC, CYP11B2, DAW1, DDTL, DDX49, DEUP1, EIF2A, EIF4E1B, ERLN, ESPNL,
EXOSC10, FADS6, FAM9B, FBXO47, FCMR, FGL2, FIBIN, FIMP1, FOSB, FPR1, FUT6, G6PC1, GAB2, GABRD, GDNF, GOLGA6D, GPD1, GPR179, GPR21, GPR62, GPRC5D, GRAP2, GRIN1, H1-8, H2BK1,
H4C14, HAS1, HCRT, HHEX, HHIPL2, HLA-DOB, HLX, HNF1A, HOXB2, HRG, IFITM5, IL17REL, IL31RA, INTS12, ISL1, ITIH6, KBTBD13, KCNK9, KLRK1, LDLRAD4, LECT2, LGSN, LMBR1, LPP, LRP5,
LST1, LY6H, MAOA, MAP1LC3B2, MCOLN1, MEPE, MOV10L1, MRPL34, MS4A4A, MUC6, MYL11, MYOZ1, NARS2, NDUFB8, NHSL1, NR4A3, OIT3, OPN1MW, OR10G3, OR2F1, OR52N1, OSTC, P2RX3, P2RY2, PALMD,
PCDHGB5, PCYOX1L, PDE6B, PEAR1, PLCG1, PMP2, PNLIPRP2, PPBP, PPEF2, PRSS22, PTP4A1, RGPD3, RHEX, RIDA, RSPH4A, RTL6, RUFY4, RWDD2A, S100B, SAMD11, SCN9A, SEC22B, SELENON, SIAH3, SLC17A8,
SLC22A24, SLC22A8, SLC25A37, SLC26A4, SLC2A5, SLC36A3, SLC6A20, SMIM30, SMIM9, SMTNL1, SNX9, SPAAR, SPATA31C2, SPINK9, SPOCK2, SRSF6, STAB1, SYT5, TADA1, TAS2R5, TBC1D26, TBL1XR1, TECTB, THRSP, THSD8,
TIGIT, TLR3, TMEM176B, TMEM217, TMEM235, TMPRSS3, TRPM6, TSSK1B, TTC1, TTC36, TXNDC15, UCP3, UGT2A1, UROD, UST, VAV1, VXN, WFDC1, WNT9B, XPNPEP2, ZNF195, ZNF217, ZNF253

Silenced gene: ZNF334
